crizotinib_NCI-H1573
Homo sapiens, Harmonizome dataset Tahoe Therapeutics Tahoe 100M Perturbation Atlas

crizotinib perturbation in NCI-H1573 cell line (Tahoe Therapeutics)

Set type: drug perturbation
Association: gene-drug perturbation associations by differential expression of gene following drug perturbation
Measurement: gene expression by RNA-seq

Increased expression (100):
- NAMPT (nicotinamide phosphoribosyltransferase)
- TXNRD1 (thioredoxin reductase 1)
- FAM13A (family with sequence similarity 13 member A)
- FTH1 (ferritin heavy chain 1)
- PTGS2 (prostaglandin-endoperoxide synthase 2)
- CAMTA1 (calmodulin binding transcription activator 1)
- AGO2 (argonaute RISC catalytic component 2)
- MKI67 (marker of proliferation Ki-67)
- LRP1B (LDL receptor related protein 1B)
- FHIP1A (FHF complex subunit HOOK interacting protein 1A)
- ERO1A (endoplasmic reticulum oxidoreductase 1 alpha)
- NGLY1 (N-glycanase 1)
- ARRDC3 (arrestin domain containing 3)
- RBPJ (recombination signal binding protein for immunoglobulin kappa J region)
- OGA (O-GlcNAcase)
- RUNX1 (RUNX family transcription factor 1)
- TBC1D22A (TBC1 domain family member 22A)
- SOD2 (superoxide dismutase 2)
- UVRAG (UV radiation resistance associated)
- RICTOR (RPTOR independent companion of MTOR complex 2)
- SPAG9 (sperm associated antigen 9)
- GLS2 (glutaminase 2)
- FNIP1 (folliculin interacting protein 1)
- HELZ (helicase with zinc finger)
- SMG1 (SMG1 nonsense mediated mRNA decay associated PI3K related kinase)
- SUCO (SUN domain containing ossification factor)
- ZNF292 (zinc finger protein 292)
- KDM2A (lysine demethylase 2A)
- ELL2 (elongation factor for RNA polymerase II 2)
- RBM39 (RNA binding motif protein 39)
- RNMT (RNA guanine-7 methyltransferase)
- TMEM165 (transmembrane protein 165)
- USP9X (ubiquitin specific peptidase 9 X-linked)
- KCMF1 (potassium channel modulatory factor 1)
- HIVEP2 (HIVEP zinc finger 2)
- ARID2 (AT-rich interaction domain 2)
- CES1 (carboxylesterase 1)
- KDM6A (lysine demethylase 6A)
- HNRNPU (heterogeneous nuclear ribonucleoprotein U)
- ROBO1 (roundabout guidance receptor 1)
- ANO6 (anoctamin 6)
- CYLD (CYLD lysine 63 deubiquitinase)
- ADAM17 (ADAM metallopeptidase domain 17)
- KANSL1 (KAT8 regulatory NSL complex subunit 1)
- BNIP3L (BCL2 interacting protein 3 like)
- RABGEF1 (RAB guanine nucleotide exchange factor 1)
- DNAJC3 (DnaJ heat shock protein family (Hsp40) member C3)
- HOOK2 (hook microtubule tethering protein 2)
- ANKRD10 (ankyrin repeat domain 10)
- TENT5A (terminal nucleotidyltransferase 5A)
- PUM2 (pumilio RNA binding family member 2)
- USP34 (ubiquitin specific peptidase 34)
- NPTN (neuroplastin)
- YEATS2 (YEATS domain containing 2)
- MXI1 (MAX interactor 1, dimerization protein)
- ATP13A3 (ATPase 13A3)
- CPEB2 (cytoplasmic polyadenylation element binding protein 2)
- ZC3H11A (zinc finger CCCH-type containing 11A)
- KIAA1217 (KIAA1217)
- UBA6 (ubiquitin like modifier activating enzyme 6)
- TFG (trafficking from ER to golgi regulator)
- ASH1L (ASH1 like histone lysine methyltransferase)
- GCLC (glutamate-cysteine ligase catalytic subunit)
- ARID4B (AT-rich interaction domain 4B)
- KMT2E (lysine methyltransferase 2E (inactive))
- ZFC3H1 (zinc finger C3H1-type containing)
- DENND4A (DENN domain containing 4A)
- RPL4 (ribosomal protein L4)
- NFAT5 (nuclear factor of activated T cells 5)
- SMC4 (structural maintenance of chromosomes 4)
- BRWD1 (bromodomain and WD repeat domain containing 1)
- ATG14 (autophagy related 14)
- RNF145 (ring finger protein 145)
- BTAF1 (B-TFIID TATA-box binding protein associated factor 1)
- UBE2O (ubiquitin conjugating enzyme E2 O)
- CEP350 (centrosomal protein 350)
- KIAA1328 (KIAA1328)
- TBK1 (TANK binding kinase 1)
- ARFGEF2 (ARF guanine nucleotide exchange factor 2)
- PPFIA1 (PPFI scaffold protein A1)
- WDR45B (WD repeat domain 45B)
- EIF4B (eukaryotic translation initiation factor 4B)
- MED13 (mediator complex subunit 13)
- PCBP2 (poly(rC) binding protein 2)
- UBE2D3 (ubiquitin conjugating enzyme E2 D3)
- PABPC1 (poly(A) binding protein cytoplasmic 1)
- SEC31A (SEC31 homolog A, COPII component)
- MYH9 (myosin heavy chain 9)
- MON2 (MON2 regulator of endosome-to-Golgi trafficking)
- NUP58 (nucleoporin 58)
- JMJD1C (jumonji domain containing 1C)
- PRRC2C (proline rich coiled-coil 2C)
- NDE1 (nudE neurodevelopment protein 1)
- SLC9D1 (solute carrier family 9 member D1)
- MDM2 (MDM2 proto-oncogene)
- PPP1R15B (protein phosphatase 1 regulatory subunit 15B)
- TENT2 (terminal nucleotidyltransferase 2)
- DTNA (dystrobrevin alpha)
- ZNF638 (zinc finger protein 638)
- KDM5B (lysine demethylase 5B)

Decreased expression (100):
- TMSB10 (thymosin beta 10)
- THSD4 (thrombospondin type 1 domain containing 4)
- LAMC2 (laminin subunit gamma 2)
- CEACAM6 (CEA cell adhesion molecule 6)
- GAPDH (glyceraldehyde-3-phosphate dehydrogenase)
- ASPH (aspartate beta-hydroxylase)
- PTPRM (protein tyrosine phosphatase receptor type M)
- GPRC5A (G protein-coupled receptor class C group 5 member A)
- LMO7 (LIM domain 7)
- ACTG1 (actin gamma 1)
- CEACAM5 (CEA cell adhesion molecule 5)
- EGR1 (early growth response 1)
- CAV1 (caveolin 1)
- CD55 (CD55 molecule (Cromer blood group))
- SHANK2 (SH3 and multiple ankyrin repeat domains 2)
- EGFR (epidermal growth factor receptor)
- NDRG1 (N-myc downstream regulated 1)
- GRAMD1B (GRAM domain containing 1B)
- ITGB1 (integrin subunit beta 1)
- ANXA2 (annexin A2)
- PHLDB2 (pleckstrin homology like domain family B member 2)
- LAMA4 (laminin subunit alpha 4)
- PKM (pyruvate kinase M1/2)
- RNF213 (ring finger protein 213)
- S100A10 (S100 calcium binding protein A10)
- OSMR (oncostatin M receptor)
- PTMA (prothymosin alpha)
- SCEL (sciellin)
- CCND1 (cyclin D1)
- EFNA5 (ephrin A5)
- PDLIM5 (PDZ and LIM domain 5)
- MAML3 (mastermind like transcriptional coactivator 3)
- FTL (ferritin light chain)
- CST3 (cystatin C)
- LPP (LIM domain containing preferred translocation partner in lipoma)
- AGAP1 (ArfGAP with GTPase domain, ankyrin repeat and PH domain 1)
- STC1 (stanniocalcin 1)
- KRT7 (keratin 7)
- KRT18 (keratin 18)
- IMMP2L (inner mitochondrial membrane peptidase subunit 2)
- AHNAK (AHNAK nucleoprotein)
- PITPNC1 (phosphatidylinositol transfer protein cytoplasmic 1)
- RPS3 (ribosomal protein S3)
- CXCL8 (C-X-C motif chemokine ligand 8)
- MYO1E (myosin IE)
- AREG (amphiregulin)
- MYL12A (myosin light chain 12A)
- TANC2 (tetratricopeptide repeat, ankyrin repeat and coiled-coil containing 2)
- FOXP1 (forkhead box P1)
- IFI6 (interferon alpha inducible protein 6)
- TPM4 (tropomyosin 4)
- CALM1 (calmodulin 1)
- IGFBP5 (insulin like growth factor binding protein 5)
- HSP90AA1 (heat shock protein 90 alpha family class A member 1)
- LOC112694756 (uncharaterized LOC112694756)
- HSP90B1 (heat shock protein 90 beta family member 1)
- AKAP12 (A-kinase anchoring protein 12)
- MYOF (myoferlin)
- SMYD3 (SET and MYND domain containing 3)
- LDHA (lactate dehydrogenase A)
- CAV2 (caveolin 2)
- SRGAP1 (SLIT-ROBO Rho GTPase activating protein 1)
- S100A11 (S100 calcium binding protein A11)
- HLA-B (major histocompatibility complex, class I, B)
- TNS3 (tensin 3)
- VCL (vinculin)
- IGFBP3 (insulin like growth factor binding protein 3)
- CUX1 (cut like homeobox 1)
- SEC61G (SEC61 translocon subunit gamma)
- TPT1 (tumor protein, translationally-controlled 1)
- LOC102724023 (glutamine amidotransferase class 1 domain containing 3B)
- CMIP (c-Maf inducing protein)
- ABCC3 (ATP binding cassette subfamily C member 3)
- RABGAP1L (RAB GTPase activating protein 1 like)
- AHNAK2 (AHNAK nucleoprotein 2)
- MT2A (metallothionein 2A)
- YWHAB (tyrosine 3-monooxygenase/tryptophan 5-monooxygenase activation protein beta)
- BCAR3 (BCAR3 adaptor protein, NSP family member)
- MYO1D (myosin ID)
- GNB1 (G protein subunit beta 1)
- CCSER1 (coiled-coil serine rich protein 1)
- PARP14 (poly(ADP-ribose) polymerase family member 14)
- RAB10 (RAB10, member RAS oncogene family)
- RIMS2 (regulating synaptic membrane exocytosis 2)
- CTNND1 (catenin delta 1)
- PM20D1 (peptidase M20 domain containing 1)
- RAB27B (RAB27B, member RAS oncogene family)
- NTSR1 (neurotensin receptor 1)
- FLNB (filamin B)
- MCL1 (MCL1 apoptosis regulator, BCL2 family member)
- ENO1 (enolase 1)
- RPL35A (ribosomal protein L35a)
- SEMA3C (semaphorin 3C)
- KRT19 (keratin 19)
- STC2 (stanniocalcin 2)
- NHS (NHS actin remodeling regulator)
- TJP1 (tight junction protein 1)
- S100A9 (S100 calcium binding protein A9)
- ELF3 (E74 like ETS transcription factor 3)
- ATP11A (ATPase phospholipid transporting 11A)
